Organism: Homo sapiens
Source: Enrichr library LINCS L1000 Chem Pert
Set type: genes differentially expressed after treatment with a drug or compound
Resource: https://clue.io/

Up-regulated or higher (12):
- ABHD5 (abhydrolase domain containing 5, lysophosphatidic acid acyltransferase)
- ADAMTS8 (ADAM metallopeptidase with thrombospondin type 1 motif 8)
- CDT1 (chromatin licensing and DNA replication factor 1)
- COL19A1 (collagen type XIX alpha 1 chain)
- DPYSL4 (dihydropyrimidinase like 4)
- DTNA (dystrobrevin alpha)
- GJD2 (gap junction protein delta 2)
- HAVCR1 (hepatitis A virus cellular receptor 1)
- LRFN4 (leucine rich repeat and fibronectin type III domain containing 4)
- NRG1 (neuregulin 1)
- PPP1R14B (protein phosphatase 1 regulatory inhibitor subunit 14B)
- TCF12 (transcription factor 12)

Down-regulated or lower (56):
- DDX28 (DEAD-box helicase 28)
- AMBRA1 (autophagy and beclin 1 regulator 1)
- CILP (cartilage intermediate layer protein)
- STAT5B (signal transducer and activator of transcription 5B)
- CHRNG (cholinergic receptor nicotinic gamma subunit)
- MYL9 (myosin light chain 9)
- KIFBP (kinesin family binding protein)
- BTD (biotinidase)
- PLEKHM1 (pleckstrin homology and RUN domain containing M1)
- AMD1 (adenosylmethionine decarboxylase 1)
- DDOST (dolichyl-diphosphooligosaccharide--protein glycosyltransferase non-catalytic subunit)
- CD86 (CD86 molecule)
- APOC4 (apolipoprotein C4)
- GFI1B (growth factor independent 1B transcriptional repressor)
- DLEC1 (DLEC1 cilia and flagella associated protein)
- OXCT1 (3-oxoacid CoA-transferase 1)
- EED (embryonic ectoderm development)
- ASGR2 (asialoglycoprotein receptor 2)
- GK (glycerol kinase)
- GPATCH3 (G-patch domain containing 3)
- ARL1 (ARF like GTPase 1)
- DNAJC9 (DnaJ heat shock protein family (Hsp40) member C9)
- ATP6V1D (ATPase H+ transporting V1 subunit D)
- OGT (O-linked N-acetylglucosamine (GlcNAc) transferase)
- CDKL5 (cyclin dependent kinase like 5)
- FOLH1 (folate hydrolase 1)
- CASP3 (caspase 3)
- GRK3 (G protein-coupled receptor kinase 3)
- ASB1 (ankyrin repeat and SOCS box containing 1)
- TIMM17B (translocase of inner mitochondrial membrane 17B)
- LAGE3 (L antigen family member 3)
- ATP5MJ (ATP synthase membrane subunit j)
- KCND3 (potassium voltage-gated channel subfamily D member 3)
- COA1 (cytochrome c oxidase assembly factor 1)
- CNOT4 (CCR4-NOT transcription complex subunit 4)
- ARSD (arylsulfatase D)
- GABRG2 (gamma-aminobutyric acid type A receptor subunit gamma2)
- AMIGO2 (adhesion molecule with Ig like domain 2)
- DCAKD (dephospho-CoA kinase domain containing)
- NUP133 (nucleoporin 133)
- CIAO3 (cytosolic iron-sulfur assembly component 3)
- BAD (BCL2 associated agonist of cell death)
- EGFR (epidermal growth factor receptor)
- CAT (catalase)
- SNCA (synuclein alpha)
- DEGS1 (delta 4-desaturase, sphingolipid 1)
- ARHGAP25 (Rho GTPase activating protein 25)
- DUSP3 (dual specificity phosphatase 3)
- ACTB (actin beta)
- ANKRD2 (ankyrin repeat domain 2)
- ZC2HC1C (zinc finger C2HC-type containing 1C)
- CES3 (carboxylesterase 3)
- ACOT13 (acyl-CoA thioesterase 13)
- ANKRD36BP2 (ankyrin repeat domain 36B pseudogene 2)
- ADAM5 (ADAM metallopeptidase domain 5 (pseudogene))
- GUCY1A2 (guanylate cyclase 1 soluble subunit alpha 2)

Gene set: CPC010 VCAP 24H-wortmannin-10.0
